AE-36-TF52_1uM
Homo sapiens, Harmonizome dataset NIBR DRUG-seq U2OS MoA Box Gene Expression Profiles

Dose=1uM, 3-(2,7-Dimethoxyacridin-9-ylthio)propan-1-amine, Serine/Threonine Kinase Haspin (Gsg2) Inhibitors;Dual-Specificity Tyrosine-(Y)-Phosphorylation Regulated Kinase 2 (DYRK2) Inhibitors targeting DYRK3, DYRK2, HASPIN (Novartis, 53390843)

Link: https://pubchem.ncbi.nlm.nih.gov/compound/53390843
Set type: drug perturbation
Association: gene-drug perturbation associations by differential expression of gene following drug perturbation
Measurement: gene expression by RNA-seq

Decreased expression (2):
- CCZ1B (CCZ1B vacuolar protein trafficking and biogenesis associated)
- TBC1D7 (TBC1 domain family member 7)
